# AE-65-KK96_0.1uM

Organism: Homo sapiens
Source: Harmonizome dataset NIBR DRUG-seq U2OS MoA Box Gene Expression Profiles
Set type: drug perturbation
Association: gene-drug perturbation associations by differential expression of gene following drug perturbation
Measurement: gene expression by RNA-seq

Dose=0.1uM, 1-(1,3-Benzodioxol-5-ylcarbonyl)piperidine, AMPA Receptor Postiive Allosteric Modulators targeting GRIA1, GRIA2, GRIA3, GRIA4 (Novartis, 1370)

Increased expression (1):
APRT

Link: https://pubchem.ncbi.nlm.nih.gov/compound/1370
